15-delta prostaglandin J2-1011
Homo sapiens, Harmonizome dataset CMAP Signatures of Differentially Expressed Genes for Small Molecules

Set type: small molecule perturbation
Association: gene-small molecule associations by differential expression of gene following small molecule perturbation
Measurement: gene expression by microarray

Increased expression (100):
- ABHD4 (abhydrolase domain containing 4, N-acyl phospholipase B)
- ACVR1B (activin A receptor type 1B)
- ADM (adrenomedullin)
- AKR1B10 (aldo-keto reductase family 1 member B10)
- AKR1C1 (aldo-keto reductase family 1 member C1)
- AKR1C2 (aldo-keto reductase family 1 member C2)
- AKR1C3 (aldo-keto reductase family 1 member C3)
- AP1B1 (adaptor related protein complex 1 subunit beta 1)
- ATF3 (activating transcription factor 3)
- BRF2 (BRF2 general transcription factor IIIB subunit)
- CBR3 (carbonyl reductase 3)
- CDKN1A (cyclin dependent kinase inhibitor 1A)
- CDKN2AIP (CDKN2A interacting protein)
- CHAC1 (ChaC glutathione specific gamma-glutamylcyclotransferase 1)
- CREM (cAMP responsive element modulator)
- CSRP2 (cysteine and glycine rich protein 2)
- CYRIB (CYFIP related Rac1 interactor B)
- DDIT3 (DNA damage inducible transcript 3)
- DDIT4 (DNA damage inducible transcript 4)
- DNAJB1 (DnaJ heat shock protein family (Hsp40) member B1)
- DNAJB4 (DnaJ heat shock protein family (Hsp40) member B4)
- DRC9 (dynein regulatory complex subunit 9)
- DUSP1 (dual specificity phosphatase 1)
- DUSP5 (dual specificity phosphatase 5)
- ETS2 (ETS proto-oncogene 2, transcription factor)
- ETV5 (ETS variant transcription factor 5)
- F3 (coagulation factor III, tissue factor)
- FAS (Fas cell surface death receptor)
- FOSL1 (FOS like 1, AP-1 transcription factor subunit)
- FYN (FYN proto-oncogene, Src family tyrosine kinase)
- GADD45A (growth arrest and DNA damage inducible alpha)
- GADD45G (growth arrest and DNA damage inducible gamma)
- GCLM (glutamate-cysteine ligase modifier subunit)
- GEM (GTP binding protein overexpressed in skeletal muscle)
- GPX2 (glutathione peroxidase 2)
- GPX3 (glutathione peroxidase 3)
- GRB10 (growth factor receptor bound protein 10)
- H2BC11 (H2B clustered histone 11)
- HMOX1 (heme oxygenase 1)
- HSPA12A (heat shock protein family A (Hsp70) member 12A)
- HSPA1A (heat shock protein family A (Hsp70) member 1A)
- HSPA1L (heat shock protein family A (Hsp70) member 1 like)
- HSPA4L (heat shock protein family A (Hsp70) member 4 like)
- HSPA6 (heat shock protein family A (Hsp70) member 6)
- HSPH1 (heat shock protein family H (Hsp110) member 1)
- IER5 (immediate early response 5)
- IFRD1 (interferon related developmental regulator 1)
- IL15RA (interleukin 15 receptor subunit alpha)
- INHBE (inhibin subunit beta E)
- JUN (Jun proto-oncogene, AP-1 transcription factor subunit)
- KLF6 (KLF transcription factor 6)
- KLHL24 (kelch like family member 24)
- LARP6 (La ribonucleoprotein 6, translational regulator)
- LDLR (low density lipoprotein receptor)
- LGALS8 (galectin 8)
- LPIN1 (lipin 1)
- LRP5L (LDL receptor related protein 5 like (pseudogene))
- MAFF (MAF bZIP transcription factor F)
- MAP1B (microtubule associated protein 1B)
- MDM2 (MDM2 proto-oncogene)
- ME1 (malic enzyme 1)
- MICOS10P1 (MICOS10 pseudogene 1)
- MIR22HG (MIR22 host gene)
- MLLT11 (MLLT11 transcription factor 7 cofactor)
- MSX1 (msh homeobox 1)
- NBL1 (NBL1, DAN family BMP antagonist)
- NDRG1 (N-myc downstream regulated 1)
- NFIL3 (nuclear factor, interleukin 3 regulated)
- NIBAN1 (niban apoptosis regulator 1)
- OSGIN1 (oxidative stress induced growth inhibitor 1)
- P4HA2 (prolyl 4-hydroxylase subunit alpha 2)
- PCYT1A (phosphate cytidylyltransferase 1A, choline)
- PIK3CD (phosphatidylinositol-4,5-bisphosphate 3-kinase catalytic subunit delta)
- PMAIP1 (phorbol-12-myristate-13-acetate-induced protein 1)
- PPARD (peroxisome proliferator activated receptor delta)
- PPP1R15A (protein phosphatase 1 regulatory subunit 15A)
- RCN1 (reticulocalbin 1)
- RGCC (regulator of cell cycle)
- SEL1L3 (SEL1L family member 3)
- SERPINH1 (serpin family H member 1)
- SH3BGR (SH3 domain binding glutamate rich protein)
- SLC1A4 (solute carrier family 1 member 4)
- SLC7A11 (solute carrier family 7 member 11)
- SPSB1 (splA/ryanodine receptor domain and SOCS box containing 1)
- STYK1 (STY kinase 1)
- TES (testin LIM domain protein)
- TNFRSF10B (TNF receptor superfamily member 10b)
- TNFSF9 (TNF superfamily member 9)
- TPP1 (tripeptidyl peptidase 1)
- TRIB3 (tribbles pseudokinase 3)
- TRIM2 (tripartite motif containing 2)
- TUBA4A (tubulin alpha 4a)
- UBB (ubiquitin B)
- ULBP2 (UL16 binding protein 2)
- UPP1 (uridine phosphorylase 1)
- VEGFA (vascular endothelial growth factor A)
- ZDHHC11 (zDHHC palmitoyltransferase 11)
- ZNF350 (zinc finger protein 350)
- ZNF365 (zinc finger protein 365)
- ZNF473 (zinc finger protein 473)

Decreased expression (100):
HYAL2 PYCR3 NPY1R FBXO5 EGR3 BCL11B BRIP1 CYP26A1 NPY5R DHRS11 TOE1 RAD54L DEAF1 DSN1 CENPC ZNF767P ERCC6L NR2F2 GCNT1 PPP1R3C SLC6A14 ARMCX1 PRMT7 RAB26 E2F8
MCM10 ANP32A-IT1 BATF B3GNT1 CCNE2 LY6G5C UBTF EPN3 BRINP3 TMEM164 TCTN2 GPR19 RWDD2A RALGPS2 ZMYM3 SEMA4C IMP3 PCNX4 PTTG3P SYTL2 SULF1 EFNA1 TGFB3 KCNN4 CLDN9
ELF3 SCUBE2 PP14571 MAFB RAPGEFL1 CXCL12 CCNO TEAD3 BAMBI MEIS2 CTDSP1 MEIS1 PEX11A ZNF276 PODXL2 H2AJ GALK1 PIK3R2 ARID5B MOGS OPN3 CBFA2T3 PRR15L C9orf40 CRY2
SNHG3 P2RY2 HLA-DRB1 MYBL1 PSRC1 CCNF CYP1A1 METTL16 TCEAL1 PRKCD EPHA4 LINC00339 GJA1 MAP1S RHPN1-AS1 DTL C11orf68 DKK1 TRAPPC11 FEN1 RGS16 HEY2 PAQR4 PIK3R1 RLN2
